BRD-K24859147_-666_HT29_6.0_h_10.0_um
Homo sapiens, Harmonizome dataset LINCS L1000 CMAP Signatures of Differentially Expressed Genes for Small Molecules

Set type: small molecule perturbation
Association: gene-small molecule associations by differential expression of gene following small molecule perturbation
Measurement: gene expression by L1000 assay

Increased expression (14):
1060P11.3 A2M ASS1 AXIN1 GAS6 IGL IRS2 MAOA PCP4 PLPP3 S100A8 SULF1 TRIB3 WT1

Decreased expression (10):
- EGR3 (early growth response 3)
- ELK3 (ETS transcription factor ELK3)
- SERPINB9 (serpin family B member 9)
- FOSL1 (FOS like 1, AP-1 transcription factor subunit)
- SET (SET nuclear proto-oncogene)
- CDH2 (cadherin 2)
- PRKCH (protein kinase C eta)
- SELL (selectin L)
- RAD23B (RAD23 nucleotide excision repair protein B)
- ANXA1 (annexin A1)
